Organism: Homo sapiens
Source: Harmonizome dataset Carcinogenome Chemical Perturbation Carcinogenicity Signatures
Set type: small molecule perturbation
Association: gene-small molecule perturbation associations by differential expression of gene following small molecule perturbation
Measurement: gene expression by L1000 assay

Increased expression (39):
- E2F2 (E2F transcription factor 2)
- MAP7 (microtubule associated protein 7)
- CARMIL1 (capping protein regulator and myosin 1 linker 1)
- HOXA5 (homeobox A5)
- KLHL21 (kelch like family member 21)
- GSTZ1 (glutathione S-transferase zeta 1)
- PPIC (peptidylprolyl isomerase C)
- NOTCH1 (notch receptor 1)
- STIMATE (STIM activating enhancer)
- IKBKE (inhibitor of nuclear factor kappa B kinase subunit epsilon)
- BACE2 (beta-secretase 2)
- CHN1 (chimerin 1)
- NUDT9 (nudix hydrolase 9)
- SFTPB (surfactant protein B)
- HSPA1A (heat shock protein family A (Hsp70) member 1A)
- SQSTM1 (sequestosome 1)
- MYC (MYC proto-oncogene, bHLH transcription factor)
- MCOLN1 (mucolipin TRP cation channel 1)
- MYLK (myosin light chain kinase)
- ILK (integrin linked kinase)
- CYCS (cytochrome c, somatic)
- IER3 (immediate early response 3)
- ST3GAL5 (ST3 beta-galactoside alpha-2,3-sialyltransferase 5)
- MLLT11 (MLLT11 transcription factor 7 cofactor)
- GPER1 (G protein-coupled estrogen receptor 1)
- TXNRD1 (thioredoxin reductase 1)
- ABCC5 (ATP binding cassette subfamily C member 5)
- SLC75A1 (solute carrier family 75 member 1)
- STX1A (syntaxin 1A)
- INPP4B (inositol polyphosphate-4-phosphatase type II B)
- FOSL1 (FOS like 1, AP-1 transcription factor subunit)
- LRRC36 (leucine rich repeat containing 36)
- LAGE3 (L antigen family member 3)
- ERO1A (endoplasmic reticulum oxidoreductase 1 alpha)
- ICAM1 (intercellular adhesion molecule 1)
- ZW10 (zw10 kinetochore protein)
- ABHD4 (abhydrolase domain containing 4, N-acyl phospholipase B)
- PTGS2 (prostaglandin-endoperoxide synthase 2)
- GFOD1 (Gfo/Idh/MocA-like oxidoreductase domain containing 1)

Decreased expression (22):
CCNB2, CDC25B, LDHD, IARS2, TBC1D31, PSRC1, CCNB1, TLR4, DNAJC15, MAPK13, GNAS, EIF5, UBE2C, MTA1, TRIB3, TLCD3A, HMG20B, PLK1, CDC20, ADAR, SUPV3L1, OXA1L

Set: CRCGN014_HEPG2_3H:C04
n-phenyl-p-phenylenediamine.hcl 39.6 um perturbation at 3 h in HEPG2 (Carcinogenome)
